# ceforanide-3309

Organism: Homo sapiens
Source: Enrichr library Old CMAP
Set type: genes differentially expressed after treatment with a drug or compound
Resource: http://www.broadinstitute.org/cmap/

Up-regulated or higher (100):
- H1-3 (H1.3 linker histone, cluster member)
- INO80D (INO80 complex subunit D)
- SAG (S-antigen visual arrestin)
- PRKCI (protein kinase C iota)
- ADAM19 (ADAM metallopeptidase domain 19)
- ATXN7L3B (ataxin 7 like 3B)
- MAP2K5 (mitogen-activated protein kinase kinase 5)
- MED18 (mediator complex subunit 18)
- NCALD (neurocalcin delta)
- SIPA1 (signal-induced proliferation-associated 1)
- MR1 (major histocompatibility complex, class I-related)
- USP12 (ubiquitin specific peptidase 12)
- HMGA1 (high mobility group AT-hook 1)
- JUN (Jun proto-oncogene, AP-1 transcription factor subunit)
- RNMT (RNA guanine-7 methyltransferase)
- CD52 (CD52 molecule)
- SLC1A7 (solute carrier family 1 member 7)
- CDC14B (cell division cycle 14B)
- MNMIP1 (manchette microtubule inner protein 1)
- GAB1 (GRB2 associated binding protein 1)
- GRB7 (growth factor receptor bound protein 7)
- CEACAM7 (CEA cell adhesion molecule 7)
- PTHLH (parathyroid hormone like hormone)
- METTL5 (methyltransferase 5, N6-adenosine)
- CD8A (CD8 subunit alpha)
- KCND3 (potassium voltage-gated channel subfamily D member 3)
- PLCD1 (phospholipase C delta 1)
- HEY2 (hes related family bHLH transcription factor with YRPW motif 2)
- MFAP3L (microfibril associated protein 3 like)
- GRK5 (G protein-coupled receptor kinase 5)
- SKIL (SKI like proto-oncogene)
- SVEP1 (sushi, von Willebrand factor type A, EGF and pentraxin domain containing 1)
- CFLAR (CASP8 and FADD like apoptosis regulator)
- AKT3 (AKT serine/threonine kinase 3)
- ZMIZ2 (zinc finger MIZ-type containing 2)
- REST (RE1 silencing transcription factor)
- TMEM158 (transmembrane protein 158)
- LRRC1 (leucine rich repeat containing 1)
- HOXC8 (homeobox C8)
- CASP1 (caspase 1)
- NDRG2 (NDRG family member 2)
- CUZD1 (CUB and zona pellucida like domains 1)
- RPS6KA6 (ribosomal protein S6 kinase A6)
- BTG2 (BTG anti-proliferation factor 2)
- DNAJC3 (DnaJ heat shock protein family (Hsp40) member C3)
- ARHGAP44 (Rho GTPase activating protein 44)
- CFAP410 (cilia and flagella associated protein 410)
- ATXN2L (ataxin 2 like)
- CCDC69 (coiled-coil domain containing 69)
- ADAM22 (ADAM metallopeptidase domain 22)
- RPS11 (ribosomal protein S11)
- LOC100131532 (uncharacterized LOC100131532)
- DCAKD (dephospho-CoA kinase domain containing)
- S100A11 (S100 calcium binding protein A11)
- RALGPS2 (Ral GEF with PH domain and SH3 binding motif 2)
- TECPR2 (tectonin beta-propeller repeat containing 2)
- SNX13 (sorting nexin 13)
- FLJ11292
- L3MBTL1 (L3MBTL histone methyl-lysine binding protein 1)
- MYL4 (myosin light chain 4)
- TENT5C (terminal nucleotidyltransferase 5C)
- RYR2 (ryanodine receptor 2)
- GABRG2 (gamma-aminobutyric acid type A receptor subunit gamma2)
- ATP6V1B1 (ATPase H+ transporting V1 subunit B1)
- SYNE1 (spectrin repeat containing nuclear envelope protein 1)
- CHRNA9 (cholinergic receptor nicotinic alpha 9 subunit)
- FARP2 (FERM, ARH/RhoGEF and pleckstrin domain protein 2)
- CTIF (cap binding complex dependent translation initiation factor)
- ZSWIM1 (zinc finger SWIM-type containing 1)
- DDX39B (DExD-box helicase 39B)
- ARID4B (AT-rich interaction domain 4B)
- RAD52 (RAD52 DNA repair protein)
- C1orf54 (chromosome 1 open reading frame 54)
- RBM5 (RNA binding motif protein 5)
- GRIK5 (glutamate ionotropic receptor kainate type subunit 5)
- BCL11B (BCL11 transcription factor B)
- GM2A (ganglioside GM2 activator)
- KIAA1659
- MAPK8 (mitogen-activated protein kinase 8)
- GPM6B (glycoprotein M6B)
- MYOZ3 (myozenin 3)
- ZNF10 (zinc finger protein 10)
- WDR59 (WD repeat domain 59)
- MTHFR (methylenetetrahydrofolate reductase)
- BTBD8 (BTB domain containing 8)
- ITGB3 (integrin subunit beta 3)
- USP36 (ubiquitin specific peptidase 36)
- PRUNE1 (prune exopolyphosphatase 1)
- RFXAP (regulatory factor X associated protein)
- RAB11B (RAB11B, member RAS oncogene family)
- APC (APC regulator of Wnt signaling pathway)
- DST (dystonin)
- RCHY1 (ring finger and CHY zinc finger domain containing 1)
- IL6ST (interleukin 6 cytokine family signal transducer)
- ROBO3 (roundabout guidance receptor 3)
- DCN (decorin)
- RPS2 (ribosomal protein S2)
- PCDHA9 (protocadherin alpha 9)
- ALMS1 (ALMS1 centrosome and basal body associated protein)
- PDE12 (phosphodiesterase 12)

Down-regulated or lower (100):
DAGLA STAB2 MYO1E GEMIN8 ATG16L1 SLC20A2 SPACA9 SUN2 LOC100287025 RASSF1 PLD3 OR2F1 RTL10 MMP15 POMT2 KDM7A MT1HL1 SEMA4D AFAP1 RAB3IL1 CBX8 CDADC1 GADD45G ZMYM3 SLN
SPIDR TEAD3 DNAAF11 PSD4 NT5DC3 ADTRP NRTN PLEKHG6 ARHGDIG HTR1E CTC1 TH TMA16 TNFSF9 GPR143 WDCP APOD COL9A2 DZANK1 SEMA4A CACNA1H TPSG1 PAIP2B NUP62CL PLEKHM2
EDEM1 TET3 CIC SRPX MYBBP1A STON1 ZNF446 CCDC85C SCML2 CLEC4E ZNF747 USB1 CATSPERZ PTPN14 YIF1B DMTN NXPH4 BMP4 GIT1 MMP2 SLC8B1 CNN2 TFF2 TMEM254 MAST3
PTDSS2 MRPL44 NPFFR1 NPTX1 ITGA3 CAMK4 CDKL3 ERN2 ITPKB ARHGEF38 SPINK4 NT5E LTC4S NECTIN3 PIP5K1C GMPR AKR1B1 MTCP1 TNS2 NSUN6 SERPINF1 LIN7A CLSTN2 SP1 KIF1C
